Gene set: Genes Up-Regulated In Genes Changed In HDACi 4B Vs Vehicle Treated Friedreich Ataxia Patient Blood Cells GSE30933
Species: Mus musculus
Database: Enrichr library HDSigDB Mouse 2021
Study: GSE30933
Set type: gene signatures collected for Huntington's disease research
Resource: https://www.hdinhd.org/

Genes (596):
Bcl6, Nkd2, Npat, Slc26a6, Them6, Mgp, Prxl2a, Abhd8, Ypel5, Rab11fip5, Acyp1, Shisa2, Ccnb1ip1, Rbm17, Sparc, Sav1, Rdh16, Clec12a, Slc17a7, Bet1l, Gstm2, Syp, H2aj, Rln1, Slc25a23,
Ypel2, Ppp1r13l, Odad3, Sox12, Extl2, Podxl2, Plcl2, Eif5a2, Herc2, Ptk2, Myom1, Anxa11, Cdkn1c, Ttc3, Bcor, B4galt4, Efna1, Nabp1, Chd9, Crip2, Dnajc28, Kank3, Klhdc1, Fyn, Selenom,
St8sia1, Nfe2, Bnipl, Myl6b, Pgm2l1, Tiparp, Pcmt1, Bcorl1, Gtf2a1l, Ypel4, Cnn3, Prg4, Gprasp2, Kif1b, Tnnt1, Slco4c1, Sh3bgrl2, Sirpa, Mdc1, Clec5a, Gse1, Eno2, Lypd3, Mamld1, Ly9,
Adamtsl5, Gng8, Clhc1, Gpn2, Dixdc1, Ank3, Purb, Mex3b, Prkcb, Cxcr4, Myo1c, S100z, Ddit4, Srrm2, Tmem14a, C1rl, Gspt2, L1cam, Sp100, Grin3b, Smagp, Jmjd1c, Ubqlnl, Enpp4, Col6a3,
Smarcd3, Cr2, Phf13, F12, Plac8, Mst1, Stard10, Gchfr, Tspan7, Morc4, Gatad2b, Nmrk1, N4bp2l2, Magt1, Smyd3, Pdzd7, Cdc7, Nckipsd, Erbb3, Pth2, Pygo2, Pcolce, P4ha2, Rexo5, Layn,
Farsb, Ift140, Syt11, Susd4, Nrgn, Ablim1, Dock9, Fbxo34, Tm7sf2, Pfn2, Dhdh, Prkcq, Lpin1, Ablim2, Tmem169, Bicdl1, Spry1, Gfi1, Cnfn, Golga7b, Arid5b, Card10, Yjefn3, Syngr1, Sema4d,
Mcm8, Chd7, Sytl3, Elapor1, Cep70, Spred2, Ang6, Capn11, Ocel1, Adcy4, Prdm8, Nde1, Marcksl1, Cdkn2c, Hspa2, Cavin1, Pkn3, Gpr174, Sv2a, Txlnb, Nrm, Fgf11, Tbl1x, Plekhh3, Rpl37rt,
Rab6b, Camk2n1, Amot, Prss3l, Map3k6, Xpnpep2, Bcl9, Atp6v0e2, Sh2d1a, Fbln5, Rwdd2a, Sel1l3, B4galnt4, Pwwp3a, Sox4, Cds1, Mapre2, Prr7, Cdk6, Itgb1bp2, Radx, Sema4f, Krt18, Galr2, Clic5,
Mt3, Fbxo44, Hsd17b7, Icam2, Alpi, Stpg1, Cntnap1, Fndc11, Syngr3, Anapc16, Ralgapa1, Serinc5, P2rx1, Clip3, Tut4, Slc25a51, Nectin3, Slc16a11, Dlk2, Fam216a, Atp6v1e2, Atp2b4, Tspan9, Lhx2, Cnpy4,
Htra1, Pou4f1, Gtf2ird1, Pnma2, Cd55, Bcl2, Foxo3, Sucnr1, Foxd2, Cbx7, Cd44, Dll1, Prkaa1, Dusp8, Gpc2, Lratd2, Gprasp3, Ap3m2, Col7a1, Arap3, Tuft1, Patj, Nlgn2, Fam171a1, Katnal1,
Rell2, Pip4k2b, Ppfia3, Gnl1, Strbp, Epb41l5, Map4k2, Arl3, Rnase4, Pomgnt2, Reep5, Fance, Icam4, Ppp1cb, Mpzl1, Metrn, Cpt1c, Bex3, Pias3, Pfkm, Rala, Errfi1, H2bc12, Mllt11, Nmb,
Upk1a, Tbl1xr1, Tmem243, Prrt2, Jsrp1, Trim69, Cyfip2, Fhl1, Pcsk5, Slc44a1, Serpine2, Qpct, Itm2c, Stag3, Ndfip2, Tcea3, Cubn, Pcgf2, Lzts3, Il18, Habp4, Col9a2, Wdr33, Mapre3, Gabbr1,
H2az1, Mycbp2, Sgce, Cep95, S1pr1, Fsd1, Slc22a17, Tent5c, Hcfc1r1, Cldn7, Ltbp4, Cnr2, Noxa1, Septin6, Serpini1, Ahr, Frmd6, Kat6a, Ecrg4, Tmem59l, Bcl11b, Fxyd7, Lama5, Baiap2l1, Isyna1,
Adamts6, Zdhhc19, Lyst, Ica1, Atl1, Fez1, Dnajc12, Arhgap32, Cdcp1, Ralgps1, Nrsn2, Sall2, Flt4, Tubb4a, Ica1l, Arhgap12, H2bc15, Tjp3, Coro6, Plekhh2, Spink2, Lmbr1l, Cep68, Mrgbp, Fbxo32,
Jarid2, Reck, Plag1, Susd3, Septin3, Dennd2c, Myadm, Mterf4, Adgrl1, Tmem71, Prrt3, Pcsk1n, Elovl4, Angptl6, Tpst1, Trip10, Cd96, Nudt10, Pik3ip1, Zfp2, Klf9, Lmod3, Fyco1, Vcl, Sp140,
Nav1, Erp27, Klf12, Zdhhc9, Zbtb20, Mtmr11, Tnfaip8l1, Lonrf3, Ckb, H2bc6, Stambpl1, Plekhg2, Rcor3, Xpc, Ccdc66, Adarb1, Ormdl1, Slc30a7, Arl4a, L3mbtl3, Capn12, Zdhhc11, Nlrp12, Try5, Cxadr,
Slc23a2, Ovgp1, Stat4, F2rl1, Jag2, H2bc21, Rnf24, Lta4h, Zbtb21, Rictor, Peli2, Tmem44, Adam28, A4galt, Krt2, Slc38a1, Brd4, Sec62, Zbtb33, Slc44a2, Skap1, Cldn12, Speg, Filip1l, Itk,
Tmub1, Spon1, Tnfrsf10b, Dyrk3, Slc2a3, Abca3, H2bc14, Hook2, Mturn, Trappc2b, Dynlt3, Prkch, Stx1a, Cercam, Tbpl1, Fxyd1, Eef1a2, Bspry, Efemp2, Cyp2r1, Gpr171, Fgf9, Zbtb16, Rps6ka5, Itga3,
Asap3, Pde7a, Lrrc56, Dbn1, Itgb7, Agtpbp1, Wdr54, Cnst, Hoxa5, Eml4, Armcx2, Zscan18, Atp8b2, Tnfsf4, Trim7, Npas1, Icam5, Snrk, Ring1, Synj2, Trib3, Cd5, Nckap1, Rapgef6, Cxxc5,
Col18a1, Fam117b, Slc29a2, Lrrc20, Nrde2, Fxyd2, Tmem156, Anxa1, Efhd1, Zfp14, Rtn2, Rfesd, Mboat7, Sytl2, Tlcd3b, Flywch1, Sirt4, Fzd3, Mrps6, Cgn, Gamt, Fbxl16, Hnrnpdl, Slc29a1, Axin2,
Trim46, Pmch, Col6a2, Nipsnap1, Alpk2, Abhd18, Bicral, Tnfaip3, Cplx1, Adgra2, Samd14, Fam107b, Cldnd1, Robo3, Saraf, Xylt2, Atp23, Mfge8, Gypc, Tcea2, Epha1, Fam241b, Ccdc14, Rinl, Hsd17b6,
P3h3, Slc16a10, Mpzl2, Phldb1, Ociad2, Birc3, Mxra7, Pdzd4, Caly, Rnf144a, Rhobtb3, Retreg1, Pdcd4, Trnp1, Klrg1, Adtrp, Samd1, Dnajb2, Trpc1, Fam184a, Nt5dc2, Igip, Fbxo2, Hip1r, Laptm4b,
Ppp1r16b, Tead2, Zfp90, Smad3, Plekha5, Grpel2, Myh10, Btg1, Tcfl5, Acbd4, Txk, Mxd1, Stk17b, Mcemp1, Plxdc1, Zmym2, Mep1a, Ntn5, Tmem106c, Hacd4, Cacna1f, Il18r1, Adamts4, Rhoc, Fgfrl1,
Qtgal, Dock3, Lck, Wnt10b, Maoa, Sox8, Hsf4, Rab3ip, Plxnb1, Camta1, Ccr7, Lnx2, Ano8, Rem2, Tubb3, Rims3, Tshz3, Kcnh3, Lrrc1, Tmem200a, Lzts1
